18β-Glycyrrhetinic acid_SW480
Homo sapiens, Harmonizome dataset Tahoe Therapeutics Tahoe 100M Perturbation Atlas

18β-Glycyrrhetinic acid perturbation in SW480 cell line (Tahoe Therapeutics)

Set type: drug perturbation
Association: gene-drug perturbation associations by differential expression of gene following drug perturbation
Measurement: gene expression by RNA-seq

Increased expression (100):
- HSP90AA1 (heat shock protein 90 alpha family class A member 1)
- TPT1 (tumor protein, translationally-controlled 1)
- VCL (vinculin)
- INTS6 (integrator complex subunit 6)
- CCND1 (cyclin D1)
- RPS19 (ribosomal protein S19)
- RPL37A (ribosomal protein L37a)
- RPS12 (ribosomal protein S12)
- RPS3 (ribosomal protein S3)
- IMMP2L (inner mitochondrial membrane peptidase subunit 2)
- MT2A (metallothionein 2A)
- RPL26 (ribosomal protein L26)
- LOC102724023 (glutamine amidotransferase class 1 domain containing 3B)
- SDK1 (sidekick cell adhesion molecule 1)
- TMSB10 (thymosin beta 10)
- RPL23 (ribosomal protein L23)
- FTL (ferritin light chain)
- RPL31 (ribosomal protein L31)
- RPL9 (ribosomal protein L9)
- TUBB4B (tubulin beta 4B class IVb)
- SLC2A3 (solute carrier family 2 member 3)
- NAV2 (neuron navigator 2)
- RPS17 (ribosomal protein S17)
- SLC5A3 (solute carrier family 5 member 3)
- CBX3 (chromobox 3)
- RAD51B (RAD51 paralog B)
- LIMS1 (LIM zinc finger domain containing 1)
- ASPH (aspartate beta-hydroxylase)
- RBP1 (retinol binding protein 1)
- SMURF2 (SMAD specific E3 ubiquitin protein ligase 2)
- LRMDA (leucine rich melanocyte differentiation associated)
- ACTN1 (actinin alpha 1)
- RPL12 (ribosomal protein L12)
- EZR (ezrin)
- CHST11 (carbohydrate sulfotransferase 11)
- SAMD4A (sterile alpha motif domain containing 4A)
- MRPS6 (mitochondrial ribosomal protein S6)
- EXOC4 (exocyst complex component 4)
- LAMA4 (laminin subunit alpha 4)
- RPLP2 (ribosomal protein lateral stalk subunit P2)
- CD44 (CD44 molecule (IN blood group))
- PDLIM5 (PDZ and LIM domain 5)
- EGR1 (early growth response 1)
- ATP1B3 (ATPase Na+/K+ transporting subunit beta 3)
- WWOX (WW domain containing oxidoreductase)
- RPL18 (ribosomal protein L18)
- BACE2 (beta-secretase 2)
- BCL2L1 (BCL2 like 1)
- ZSWIM6 (zinc finger SWIM-type containing 6)
- NFAT5 (nuclear factor of activated T cells 5)
- TBC1D8 (TBC1 domain family member 8)
- UBAP2 (ubiquitin associated protein 2)
- RCOR1 (REST corepressor 1)
- CTDSPL (CTD small phosphatase like)
- CALM1 (calmodulin 1)
- RPS21 (ribosomal protein S21)
- NTSR1 (neurotensin receptor 1)
- RPS8 (ribosomal protein S8)
- POTEF (POTE ankyrin domain family member F)
- PDE4D (phosphodiesterase 4D)
- FLNB (filamin B)
- ZBTB38 (zinc finger and BTB domain containing 38)
- GLI3 (GLI family zinc finger 3)
- IL1RAPL1 (interleukin 1 receptor accessory protein like 1)
- NCEH1 (neutral cholesterol ester hydrolase 1)
- NSMF (NMDA receptor synaptonuclear signaling and neuronal migration factor)
- RPL21 (ribosomal protein L21)
- VIM (vimentin)
- RPL27 (ribosomal protein L27)
- RPS14 (ribosomal protein S14)
- EGFR (epidermal growth factor receptor)
- NOP56 (NOP56 ribonucleoprotein)
- RPL11 (ribosomal protein L11)
- TUBA1B (tubulin alpha 1b)
- ARIH1 (ariadne RBR E3 ubiquitin protein ligase 1)
- PA2G4 (proliferation-associated 2G4)
- FHIT (fragile histidine triad diadenosine triphosphatase)
- SERPINE1 (serpin family E member 1)
- RALY (RALY heterogeneous nuclear ribonucleoprotein)
- SYNJ2 (synaptojanin 2)
- APLP2 (amyloid beta precursor like protein 2)
- NPAS2 (neuronal PAS domain protein 2)
- PLP2 (proteolipid protein 2)
- SMAD3 (SMAD family member 3)
- TBL1XR1 (TBL1X/Y related 1)
- HNRNPH1 (heterogeneous nuclear ribonucleoprotein H1)
- COBL (cordon-bleu WH2 repeat protein)
- GPHN (gephyrin)
- SQSTM1 (sequestosome 1)
- DNAJC15 (DnaJ heat shock protein family (Hsp40) member C15)
- LDHA (lactate dehydrogenase A)
- EIF5 (eukaryotic translation initiation factor 5)
- IRS2 (insulin receptor substrate 2)
- ITGA3 (integrin subunit alpha 3)
- SFPQ (splicing factor proline and glutamine rich)
- B2M (beta-2-microglobulin)
- AGAP1 (ArfGAP with GTPase domain, ankyrin repeat and PH domain 1)
- PMEPA1 (prostate transmembrane protein, androgen induced 1)
- ANO1 (anoctamin 1)
- OGDH (oxoglutarate dehydrogenase)

Decreased expression (100):
HSP90B1, NKD1, ROBO1, GAPDH, ESYT2, SEMA3A, HSPA5, P4HA1, CANX, SBF2, ARHGEF12, KDM3A, GLG1, H1-0, POLR2A, OGA, PGK1, PABPC1, RAD21, GOLGA4, HSP90AB1, ANLN, KMT2C, OXR1, RBM39,
WDFY2, UBA6, BIRC6, BRWD3, AKAP12, ABHD2, MORF4L2, RICTOR, PDE8A, AHNAK, RUNX1, ERRFI1, JMJD1C, KIZ, MATR3, USP3, ROBO2, GARS1, ARID4B, RASSF6, PIK3C2A, PROX1, EEF2, TMSB4X, MARK3,
XPO1, AVL9, HELZ, CD46, AP3B1, ZFR, RAB6A, SLC25A36, USP34, RERE, CEP95, PIBF1, TMEM41B, RAB1A, PDGFA, KRT8, GFPT1, ETNK1, AOPEP, EEPD1, CDKAL1, CFDP1, RPS6KA3, ZMYND8, HSPD1,
NIPSNAP2, ZNF292, HNRNPA1, PAN3, NSD3, PPP2R2A, NF1, DDIT4, NT5C3A, WDR45B, SETD5, PTPN14, HNRNPU, MAML2, FUT8, CEMIP2, RLF, BHLHE40, EPB41, SEPTIN2, PDIA3, P4HB, COPB1, STK4, MAP4
